Organism: Homo sapiens
Source: Harmonizome dataset Tahoe Therapeutics Tahoe 100M Perturbation Atlas
Set type: drug perturbation
Association: gene-drug perturbation associations by differential expression of gene following drug perturbation
Measurement: gene expression by RNA-seq

Increased expression (100):
COL6A3 PLEC MYH9 FBN1 HSP90AB1 SOD2 CANX SPTBN1 AHNAK ARRDC3 TIMP3 NAMPT LOXL2 VCAN PSD3 COL1A2 COL5A1 PAPPA COL7A1 APP SLC5A3 NPM1 FAM20C DYNC1H1 DST
NFE2L1 FAT1 COL3A1 GJA1 HNRNPU CAVIN1 PLOD2 COL5A2 TNS1 SMAD3 LIPG MCL1 COL4A2 PFKP RPL3 AFAP1 IQGAP1 YEATS2 PIEZO2 DSPP CCND1 CSDE1 COL6A1 DDIT4 MTSS1
MLF1 PRKAR1A DOCK5 CALU NFATC2 SLC39A14 ABCA1 TPM4 PLAU SULF1 MAP2K1 ELOVL5 TBX3 TMF1 TARS1 USP34 PDE4D ERRFI1 INHBA HDLBP ACSL3 PPP1R15A SIPA1L3 HNRNPA2B1 HNRNPH3
CTNNA1 SUPT5H CMIP PLSCR1 CDC42BPA GFPT2 PITPNC1 PALM2AKAP2 RSRP1 VPS13D EIF4A2 SLC7A11 BZW1 TOP2B TNS3 APAF1 ITPR1 HNRNPA3 BACE2 ANTXR2 CNOT12 KIF5B SKAP2 WNT5A ITGA2

Decreased expression (100):
GAPDH, MT2A, TMSB10, NDRG1, VIM, FTL, SERPINE1, RPS8, HSP90B1, PABPC1, RPS19, SPARC, LGALS1, RPL35A, RPS6, TIMP1, CD44, P4HB, S100A9, FNDC3B, CYB5R3, RPL28, PTMA, RPLP2, ENO1,
HLA-B, RPL37A, RPL19, IGFBP3, RPLP1, FTH1, ACTG1, FN1, RPL12, TRIO, RPL11, RPL36, RPL23, UQCRB, B2M, RPL9, MT1X, RPL8, RPS14, RPS15, PFN1, SPOCK1, RPS23, EGR1, RPL26,
RPL37, EXT1, TFPI, RPL5, PKM, RPL30, RPL34, RPS5, ALCAM, RPS20, IFITM3, RPL7, RPS13, RPS16, RPL32, S100A10, ANKRD12, RPS21, IFI6, MARCKS, SH3BGRL3, COL1A1, RPS12, RAB7A, RPL27,
RTN4, RPL31, HLA-A, HSP90AA1, LOC112694756, ENO2, RPS17, SETD5, FOSL1, RPS10, CADM1, MTDH, RPS11, UBA52, VDAC1, ISG15, TM4SF1, RICTOR, YBX1, RACK1, TMEM158, ITGB1, KHDRBS1, S100A6, LRRFIP1

Gene set: Meloxicam_HS-578T
Meloxicam perturbation in HS-578T cell line (Tahoe Therapeutics)
